Gene list: BRD-A19500257_geldanamycin_DV90_6.0_h_10.0_um
Species: Homo sapiens
Database: Harmonizome dataset LINCS L1000 CMAP Signatures of Differentially Expressed Genes for Small Molecules
Set type: small molecule perturbation
Association: gene-small molecule associations by differential expression of gene following small molecule perturbation
Measurement: gene expression by L1000 assay

Increased expression (86):
1060P11.3, AGR2, AKR1C1, AKR1C2, AKR1C3, AMIGO2, AQP1, AZGP1, B9D1, BAG3, BLNK, CALR, CANX, CCN2, CHORDC1, CILP, CLDN10, COL15A1, CYTIP, DCN, DDIT4, DNAJB1, DNAJB2, DNAJB9, DPP4,
EDEM1, FHL1, GABRP, GARRE1, GFPT1, GLRX, HLA-DPA1, HLA-DQA1, HLA-DQB1, HSPA1A, HSPA2, HSPA6, HSPA8, HSPB1, HSPD1, HSPE1, HSPH1, HYOU1, IGF1, KDELR3, KRT18, KRT19, KRT7, MAP7, MBNL2,
MBOAT7, ME1, MMP1, MSMB, NEB, NNT, NUPR1, P2RY14, P4HA2, PAPSS2, PDIA4, PDIA6, PEG3, PRKACB, PTGIS, QPCT, RHOQ, RNASE6, RXYLT1, SCRG1, SELL, SERPINH1, SESN1, SEZ6L2, SGK1,
SLC2A10, SLC35B1, SLC7A11, SOX2, THBS2, TIMP3, TRAK2, UBE2H, UFL1, VGLL1, ZBTB38

Decreased expression (64):
ACD AFP AURKA BASP1 BMP4 CCL20 CCL21 CDA CEACAM7 COCH CXCL14 CXCL2 CXCL8 CYC1 EREG FABP1 FABP5 FGFR2 GPRC5A IER3 IFITM2 KLF10 KLF6 LBR LCN2
LDLR LMO2 LRIG1 MALL MAP4K4 MT1E MT1H MT1X MT2A NFKBIA NR2F6 NRN1 PGGHG PI3 PLAT PRSS3 PTGDS S100A7 S100A8 S100A9 SCO2 SERPINB1 SFN SLC26A3 SLC37A4
SLC75A1 SMAD1 SPRR1A SPRR1B STK25 TCFL5 TIPARP TMEM158 TMSB15A TNFAIP2 TNFSF10 TRAPPC3 TUBB3 ZBTB18
